Gene list: Inosine
Species: Homo sapiens
Database: Enrichr library LINCS L1000 Chem Pert Consensus Sigs
Set type: genes differentially expressed after treatment with a drug or compound
Resource: https://maayanlab.cloud/sigcom-lincs/#/Download

Up-regulated or higher (246):
POLR2I CXCL14 FOLR1 CKM MYBL1 TSPYL5 PIK3CD GSTT1 CLIC3 S100A7 EIF3H KCNK3 LTF PHLDA1 LAMP3 UCHL3 TGFB1 THEM6 CD40 RSL1D1 UXS1 FCN3 DLGAP4 SUSD4 TNS3
RBM42 CCL20 PYCARD NOX4 PKM GLS CAPN15 RBPMS KRT14 HDDC2 PFKL VCAM1 FLNA SOCS2 STAP2 RHOB ITK HDGFL3 SELL PLOD2 PDLIM7 SRPRA CRABP2 TMC6 COMT
ACTR2 FKBP1A PCNA EIF3K TMEM230 BEX4 FXYD5 BIRC5 ETFB CALR SLC38A10 TIMM22 ACTN4 TMEM214 ZMYND11 NDRG1 VAMP2 IL7R CRIP2 DSC2 TKTL1 ZNF43 FAAP100 JAG2 PBX3
CENPB CCR7 SH3YL1 UBE2G2 ENC1 PCYOX1 PIK3R1 MANSC1 CLCA2 ANXA3 DSP SEMA3C LRRN3 CTSV TIMCC SUCLA2 PRKACA CCN3 GNAS ZNF91 PFKP CD247 IL32 LYPD3 JAG1
LGALS3BP HDAC9 MYH9 HSPA8 LAPTM4B LIMCH1 YME1L1 S100A2 RAB38 LDOC1 VTCN1 VIPR1 BSPRY TXNDC9 PMM2 TCL1A COL4A3 DCT TREM1 CYP11B1 RAB11FIP1 CRYAB LOX NFATC3 TNC
G6PD GPI SNX5 SPINT2 SLC39A4 KLHDC3 HLA-A LGALS2 IKZF1 TYRP1 ZNF146 DSCC1 FHL1 CHMP6 IKBKE GLTP CD74 NQO1 LCP1 DIPK1A TMEM204 LAGE3 CHEK1 NME4 TPM4
CYP17A1 RASGRP1 HACD1 EXT1 MAL IARS2 DNAJA3 TSPAN12 PIEZO1 CITED2 SCEL TVP23B QPCT HDHD3 SPRR1B RFNG PGK1 LSP1 IFRD1 RPL36 POLR2L PRKAR2B TNNC1 TMEM147 UBA2
MTA1 GSTP1 RFC3 TNNI2 OAT LPAR6 ARMCX2 MRPS12 PAPSS2 IFRD2 FABP7 CLEC2D DMPK STK10 ADIPOQ IFIT1 AUTS2 NR4A2 ADI1 FBP1 HGS PEG10 APOBEC3B ISYNA1 CCNE1
TNFSF15 MB ALDOA APOBEC3A DEK STATH CD52 ACSL3 FCER1A UQCRFS1 MYBPC2 TBC1D8B NXN POMZP3 TNNC2 SDC4 HSD3B2 PRKCH PNPLA2 SOAT1 DLD ANKRD27 GPX3 CD9 VEGFC
DHCR7 PDE4B NOP56 HSPG2 TTC3 MLF2 PMEL FHIT WNT5B POLE3 COL8A1 HSPB7 CST6 MEF2C AURKB CD164 LTB IL27RA RBCK1 PRPF4 KL

Down-regulated or lower (247):
A2M, AADAC, ABCC5, ABCG2, ABHD6, ACAT1, ACVR1B, ADAM28, ADGRG2, ADH5, ADIRF, AGT, AGTR1, AHNAK, AKR1B10, AKR1C1, AKR1C2, AKR1C3, ALCAM, ALDH1A1, ALDH3A1, ALDOB, AMDHD2, ANPEP, ANXA1,
ANXA2, APCS, APOA1, APOC2, APOC3, APOD, AQP9, ASRGL1, ASS1, ASXL2, ATG14, BAG3, BBOF1, BEX1, BIK, BLVRB, C1QB, C1S, C2, C4BPA, CD14, CD163, CD99, CDKN2C, CEP170,
CES1, CFH, CFHR2, CHL1, CHN2, CLCA1, CLIC1, CLMN, CLU, CNOT4, COBL, COL14A1, COL3A1, COL4A5, CPS1, CRAT, CST1, CYBA, CYP2C9, CYP2E1, DAXX, DDX10, DHRS9, DMTF1, DNAJC6,
DNMBP, DPY19L1, DPYSL2, DYRK3, ECI2, EDN3, EFNA1, EIF1AY, ELL2, ETNK1, F13A1, F2RL1, FCER1G, FCGBP, FGA, FGB, FGF13, FGL1, FKBP5, FRZB, GAL, GALC, GATM, GC, GLCE,
GLUL, GSTA1, HCK, HEPH, HMOX1, HOXC6, HP, HSD11B1, HSPA6, HSPB8, HTATIP2, IFI16, IFI27, IL17RB, IL1R1, INSR, IRS2, ISG20, ISLR, ITIH1, KDM5D, KDSR, KLHL21, KRAS, KRT8,
LAMA2, LAMP5, LGALS4, LMO2, LRRC49, MAFB, MAOB, MAP2K6, MAP7, MAST2, MEIS1, MFAP2, MSX1, MT1E, MT1G, MT1M, MT1X, MUC2, MXRA5, NCAM1, NCOA6, NFATC1, NLGN4X, NPY1R, NR3C1,
OLFML3, OSR2, PAPSS1, PCDH9, PCSK5, PDZK1, PELI2, PIH1D1, PIR, PLA2G2A, PPP3CA, PRKCB, PRPH, PRR15L, PTGDS, PTN, PXMP2, RAMP1, RAPGEF2, RARRES1, REG1A, REG1B, REG3A, RGS5, RPS4Y1,
RRAGC, RTN1, S100P, SASH1, SCGB1D2, SCGB2A2, SELENBP1, SELENOP, SERPINA1, SERPINA3, SERPINA5, SERPINB1, SERPINF1, SERPING1, SETBP1, SHC1, SIAH1, SLC16A1, SLC1A3, SLC22A4, SLC22A5, SLC24A3, SLC30A1, SLC7A11, SMAD2,
SORD, SPARCL1, SPATS2L, SPINK1, SPINK4, SPON2, SPSB1, SRGN, STIMATE, STOM, SYBU, SYT1, TAP1, TCF12, TCN1, TENT5A, TESC, TEX10, TFF1, TFF3, TFPI, TM4SF4, TMEM176A, TMEM176B, TMT1A,
TP53I3, TPBG, TPPP3, TPSAB1, TRPM4, TSPAN5, TSPAN8, TTR, TUBB2A, TXN, TXNL1, UAP1, UGDH, UGT2B15, UGT2B4, VNN1, WDR19, ZBTB20, ZNF423, ZNF516, ZNF532, ZW10
